Set: BRD-K75900952
Species: Homo sapiens
Database: Harmonizome dataset LINCS L1000 CMAP Chemical Perturbation Consensus Signatures
Set type: small molecule perturbation
Association: gene-small molecule associations by differential expression of gene following small molecule perturbation
Measurement: gene expression by L1000 assay

Increased expression (348):
TES, MEST, FETUB, NR1H2, ZGPAT, OTC, OTOR, PRL, SPRY4, AICDA, NVL, TXNL4B, CYP19A1, UBE2J1, TSPAN2, PRR15L, POU1F1, GNRHR, KLHL4, FST, RBMY2FP, SULT2A1, SMYD3, NUDT15, WDR7,
HCRTR1, ATP11B, CNPY3, ZNF345, CYP7A1, GALNT8, CHODL, SH3TC2, IL17B, ZNF549, CDC42EP1, TAF1B, AKR1D1, MYH15, ART4, IL36G, ATP8A2, GLRA1, DCHS1, SCN7A, RABIF, TRPC4, BHMT, MTERF3, GDNF,
IFITM3, PCDHGC3, MYH8, FBXO28, FCN2, MTRR, CA5A, SLC10A1, POU4F3, RCBTB2, FUT1, FRMPD1, RPP40, GPR50, CHRM3, HOXA7, YARS2, SLCO1B1, DNASE1L3, TRMT1, KLK10, TEX15, COL4A1, DDX47, OR2B2,
TRPC5, RAPGEF5, SLC17A4, PRKG1, SLC2A2, CYP11A1, THPO, MAGEC3, LRIT1, MYBPH, UPB1, ATXN3L, NDRG4, SLC8A1, GNG12, UNC93A, FOXL1, GSTA3, CYTH4, SEC14L4, AADAC, MRPS18C, RRP15, ATRNL1, CYP4B1,
ADH6, CETP, TRPC3, CYP3A7, COQ6, CDADC1, DNASE2, AP4E1, NR5A2, RTN2, ADAM30, SCNN1G, DEGS1, CRYAA, CYP11B1, NOX3, KRTAP9-9, HIC1, ERBB3, TBC1D29P, NAT2, TRIM3, ALDH1B1, ERN1, GADD45A,
TBX5, GRIK3, SERPINB2, NR1I3, CD5L, CYP17A1, PLS3, JPH2, PSG9, ZNF614, ITFG1, OR2J2, NDUFAF4, OLFML2A, IL1A, ZSCAN9, PDE1C, SOX14, ZNF668, ISG20L2, CSH1, GNAT2, ZSCAN31, PSORS1C1, SCN11A,
EXOSC1, CYP4A11, FGL2, EPHB3, TH, DNAJB5, CFHR4, TAS2R16, PRR16, MBL2, PPP1R37, GAS2, CABP2, GPR25, TFR2, VENTXP1, RYR3, TNNT2, SPRYD7, SNHG3, COL19A1, RXRG, BYSL, KLKB1, RFNG,
HCN2, GSTA1, SNTB1, LECT2, CCDC91, SCN8A, GCDH, TAS2R7, TBCCD1, GJB4, CCL16, USP27X, RBM8A, ZNF391, LCP2, SUV39H2, SH2D3A, GZMM, PRKACA, CMA1, HPR, PCMTD2, CYP39A1, PLA2G2F, IFNA5,
LBX1, SOWAHC, CDKL1, ACKR2, HOXA4, ALX4, SLC28A2, MIA2, RIC3, MUSK, NOL11, PAX4, DELE1, GH1, ZNF665, SLITRK3, HRH4, DENND2A, AGBL3, MSH4, CCDC198, FKRP, PIK3R2, AUNIP, ZNF750,
HSD3B2, GNA14, GFOD1, ZNF667, HCFC2, GLP2R, SLAMF7, TNFRSF17, IER2, LMNB1, SPATA31F2P, WNT1, ABO, PDE6C, NPC1L1, DSC1, TRHDE, PPBPP2, SIGIRR, SRY, EYA4, B3GALT1, TBCA, PTPRG, PCDHGA1,
MPZ, C8A, MZB1, TTPA, ZNF146, ELAVL2, EMILIN1, KCTD12, TDRD1, CBLC, ADGRA2, HSPB6, FUT8, ITGA1, SLC22A11, NECTIN3, SDC3, NIP7, SLC17A1, ZNF214, TAPT1, ITGB1BP2, FXN, AZGP1P1, TULP2,
SLC4A3, CCL25, SEC14L3, DPYS, CRYBA1, C6, LLPH, ABCB4, UCP1, HOXA6, NDUFAF7, CDH18, SCGB2A2, FBXW2, GTF2F2, TAF1A, PLG, SPATS2, CNGA1, CHRNA4, OR6A2, VPS53, POLR3G, DYSF, SLC17A6,
TOR4A, GPR15, CYP3A4, CETN3, EHBP1L1, KDR, ADAM2, ZNF35, PDE12, ALOX12B, PPP1R12B, CADM4, PLAC1, AFDN-DT, TBR1, PTPRZ1, CSHL1, F10, MTHFD2L, CLEC1A, COL4A2, WT1-AS, RAPGEF4, DUSP21, DHODH,
GS1-600G8.3, CA5BP1, TEF, ST3GAL4, CTAGE11P, CCDC68, ZNF550, MYBPC2, ZP2, RBMS3, C8G, ABCB11, FGF22, EPHA5, SLC12A2, PPFIA4, DIO1, BCAT1, ZNF442, GFRA4, TXNDC15, PTH2R, TAB1

Decreased expression (221):
GORASP1, SLC35A2, WBP1L, TIMM17B, PQBP1, ALOX5, LRBA, HGSNAT, CPD, TRANK1, CCT6A, ST14, PIP4K2C, F13A1, ANXA11, COQ8A, SIDT2, UBE2V1, FUCA1, WIF1, POU6F1, CIB1, CDS2, CUTC, PSMB4,
MIR124-1HG, DYNLRB1, NF2, TRAFD1, MAD2L1BP, TMEM164, ATP6V1H, NDUFB11, NAAA, NPAT, CBFA2T2, ALDH18A1, APLP2, PHKG2, NKTR, KCND1, H2AJ, BCAP31, RAB11FIP1, PDK3, GNL1, USP11, HNRNPDL, COASY, ZCCHC14,
SSH3, DGKD, MTMR1, PITRM1, SEMA4F, ZHX3, CEP131, OSBPL9, TMBIM1, PABPC3, ENTPD3, SFXN3, ASCC1, MAGED1, TRAPPC4, ITGBL1, PHF20L1, XPNPEP1, NOS1AP, GLB1, UCHL1, CYP1B1, DCUN1D2, KMT2A, FGD1,
SKI, RPL31, FOXJ1, ALPG, AMFR, HS3ST1, NBAS, CHAF1B, TBC1D16, GDAP1L1, BCORL1, MBD1, RPL34, PPIH, UCP2, ATP6V0B, ADCY2, IQCE, TBC1D5, LRP1, SLC9A8, GPR143, TRAK1, LPGAT1, SIK3,
EXOSC7, GPR137, SLC35G2, LMF1, KYNU, CCT3, MKRN3, IRS1, SLC35E3, RUNDC3A, PANK2, RALY, MAVS, PIR, RPSA, PDHA1, TSPAN1, MDM2, KDSR, HOXC4, SLC37A1, IL1R1, MON2, AKAP3, TPP2,
CAPN3, PPP1R7, SEPTIN11, FGFR3, UBE4B, NCOA6, ZCCHC24, COMP, CD209, IDE, ARHGAP17, ALDH3B1, GTF3C3, STRADA, GPX3, CCNO, B4GALNT1, CDK16, MYO5C, KIF1B, PRSS22, TUT1, CSNK2A1, DGUOK, SCUBE2,
CCL13, ATP6V1B2, IQCK, CTPS2, TBC1D2B, ENTREP1, CPEB1, PCSK1N, SPTLC2, RPL10L, LRCH4, RFX3, RAB15, ST7, CCNJ, PRCP, PLXNB1, SMS, AQP1, PRKDC, TP53I3, COPZ2, ANPEP, PPP1CA, NUP188,
PDXDC1, CCT6B, ATP6V1F, PARP12, RETSAT, SPATA2L, BUD23, PRELP, NUP93, PHF8, ACSL3, PIERCE1, LRRFIP2, RAB13, NUDT18, ACVR1B, RPL32, PGD, MTFR1, NFRKB, GPKOW, DCP1A, RASA4, NOL4, SRP54,
UBXN1, EIF4EBP2, FAM171A1, EED, CA8, HLA-DRB6, UBAP2, HNF1B, KLHL25, TMEM62, STUM, MRTFB, TOMM34, GALNT12, ITCH, UPF3B, TM9SF2, SLC7A8, TUBA4B, CRY2, VPS54
